Organism: Homo sapiens
Source: Harmonizome dataset LINCS L1000 CMAP Signatures of Differentially Expressed Genes for Small Molecules
Set type: small molecule perturbation
Association: gene-small molecule associations by differential expression of gene following small molecule perturbation
Measurement: gene expression by L1000 assay

Increased expression (58):
1060P11.3, AQP1, BASP1, BICC1, C14orf132, CA12, CEBPA, CHN1, CLU, CNPY3, CSRP2, DAPK1, EFEMP1, EFHD1, FBLN1, FGB, FGFR3, GATM, GJA1, GNAI1, GPNMB, GREM1, HSPB8, ID2, IDH2,
IFI30, IGFBP2, IGFBP5, IGFBP7, IMPA2, ITM2A, LMO2, LOX, MFAP3L, MN1, NUPR1, P4HTM, PAPSS2, PDK4, PRODH, PROM1, PSPH, PTPN13, RGS2, SDC2, SLC1A1, SLC29A1, SRGN, TCF4, TFPI,
TMSB15A, TMT1A, TNFSF10, TSC22D3, TSPAN13, TXNIP, VAV3, WNT5A

Decreased expression (51):
ACTN1, ADRB2, ANXA3, AREG, ARHGEF2, CAMK2N1, CCL20, CCND1, CHD7, CLDN4, CXCL8, DUSP4, DUSP6, EMP1, EPHA2, EREG, FHL2, FOSL1, G0S2, HBEGF, HMGA2, ICAM1, IER2, IER3, IGL,
IKZF1, JAG1, JUNB, LDLR, LGALS3BP, LIF, LTF, MAFF, MYC, NOP56, PHLDA1, PHLDA2, PLAUR, POSTN, PTX3, RPIA, SDC4, SMTN, SMURF2, SOX9, SPOCK2, SPRY2, STX1A, TARBP1, TICAM1,
TM4SF1

Gene list: BRD-K50168500_canertinib_MCF10A_3_h_0.04_um
